# LJP006 HA1E 24H-AZD-8055-10

Organism: Homo sapiens
Source: Enrichr library LINCS L1000 Chem Pert
Set type: genes differentially expressed after treatment with a drug or compound
Resource: https://clue.io/

Up-regulated or higher (87):
- EIF3H (eukaryotic translation initiation factor 3 subunit H)
- RPS6KA5 (ribosomal protein S6 kinase A5)
- TCF7L2 (transcription factor 7 like 2)
- A2M (alpha-2-macroglobulin)
- SULF1 (sulfatase 1)
- IMPDH2 (inosine monophosphate dehydrogenase 2)
- WDR19 (WD repeat domain 19)
- MTMR11 (myotubularin related protein 11)
- FXR1 (FMR1 autosomal homolog 1)
- POSTN (periostin)
- LTA4H (leukotriene A4 hydrolase)
- TRAPPC6A (trafficking protein particle complex subunit 6A)
- CSNK2A2 (casein kinase 2 alpha 2)
- PECAM1 (platelet and endothelial cell adhesion molecule 1)
- COL5A2 (collagen type V alpha 2 chain)
- HAUS4 (HAUS augmin like complex subunit 4)
- HSD17B11 (hydroxysteroid 17-beta dehydrogenase 11)
- CCDC28A (coiled-coil domain containing 28A)
- SPRY1 (sprouty RTK signaling antagonist 1)
- AKR7A3 (aldo-keto reductase family 7 member A3)
- VCAN (versican)
- IRS2 (insulin receptor substrate 2)
- CAMLG (calcium modulating ligand)
- SQSTM1 (sequestosome 1)
- NOP53 (NOP53 ribosome biogenesis factor)
- MMP11 (matrix metallopeptidase 11)
- ANXA4 (annexin A4)
- CCNB1IP1 (cyclin B1 interacting protein 1)
- IGBP1 (immunoglobulin binding protein 1)
- ZNF277 (zinc finger protein 277)
- CAMK2N1 (calcium/calmodulin dependent protein kinase II inhibitor 1)
- CBX7 (chromobox 7)
- KLHL24 (kelch like family member 24)
- EIF4B (eukaryotic translation initiation factor 4B)
- MECOM (MDS1 and EVI1 complex locus)
- YBX3 (Y-box binding protein 3)
- ABCA1 (ATP binding cassette subfamily A member 1)
- SOX4 (SRY-box transcription factor 4)
- TXNIP (thioredoxin interacting protein)
- RPL36 (ribosomal protein L36)
- ST13 (ST13 Hsp70 interacting protein)
- GPNMB (glycoprotein nmb)
- EZH1 (enhancer of zeste 1 polycomb repressive complex 2 subunit)
- EIF3F (eukaryotic translation initiation factor 3 subunit F)
- SLC35E2B (solute carrier family 35 member E2B)
- SLC25A6 (solute carrier family 25 member 6)
- LETMD1 (LETM1 domain containing 1)
- ETHE1 (ETHE1 persulfide dioxygenase)
- ATP9A (ATPase phospholipid transporting 9A)
- ANGPTL2 (angiopoietin like 2)
- JADE2 (jade family PHD finger 2)
- TNS3 (tensin 3)
- PTPRO (protein tyrosine phosphatase receptor type O)
- MAFF (MAF bZIP transcription factor F)
- EIF3D (eukaryotic translation initiation factor 3 subunit D)
- DUSP6 (dual specificity phosphatase 6)
- TCEA2 (transcription elongation factor A2)
- FCGBP (Fc gamma binding protein)
- OSBPL1A (oxysterol binding protein like 1A)
- YPEL1 (yippee like 1)
- VAT1 (vesicle amine transport 1)
- BGN (biglycan)
- RGS5 (regulator of G protein signaling 5)
- ACD (ACD shelterin complex subunit and telomerase recruitment factor)
- CEBPB (CCAAT enhancer binding protein beta)
- SAT1 (spermidine/spermine N1-acetyltransferase 1)
- SWAP70 (switching B cell complex subunit SWAP70)
- HSD17B2 (hydroxysteroid 17-beta dehydrogenase 2)
- SNHG32 (small nucleolar RNA host gene 32)
- FAR2 (fatty acyl-CoA reductase 2)
- APEX1 (apurinic/apyrimidinic endodeoxyribonuclease 1)
- TPP1 (tripeptidyl peptidase 1)
- EIF3L (eukaryotic translation initiation factor 3 subunit L)
- TOX (thymocyte selection associated high mobility group box)
- PSIP1 (PC4 and SRSF1 interacting protein 1)
- GPX4 (glutathione peroxidase 4)
- KIAA0753 (KIAA0753)
- DGLUCY (D-glutamate cyclase)
- HMGA2 (high mobility group AT-hook 2)
- CTSK (cathepsin K)
- TMEM140 (transmembrane protein 140)
- KIZ (kizuna centrosomal protein)
- ITGB4 (integrin subunit beta 4)
- FEZ2 (fasciculation and elongation protein zeta 2)
- WDR13 (WD repeat domain 13)
- CHI3L1 (chitinase 3 like 1)
- RFNG (RFNG O-fucosylpeptide 3-beta-N-acetylglucosaminyltransferase)

Down-regulated or lower (119):
- ABAT (4-aminobutyrate aminotransferase)
- ACSL3 (acyl-CoA synthetase long chain family member 3)
- ADI1 (acireductone dioxygenase 1)
- AK4 (adenylate kinase 4)
- AKR1B10 (aldo-keto reductase family 1 member B10)
- ALB (albumin)
- ALDOC (aldolase, fructose-bisphosphate C)
- AMMECR1 (AMMECR nuclear protein 1)
- AQP3 (aquaporin 3 (Gill blood group))
- ARF4 (ARF GTPase 4)
- ASNS (asparagine synthetase (glutamine-hydrolyzing))
- AURKA (aurora kinase A)
- BAG2 (BAG cochaperone 2)
- BAG3 (BAG cochaperone 3)
- BCAT1 (branched chain amino acid transaminase 1)
- BNIP3 (BCL2 interacting protein 3)
- BZW1 (basic leucine zipper and W2 domains 1)
- CALU (calumenin)
- CCL2 (C-C motif chemokine ligand 2)
- CCL20 (C-C motif chemokine ligand 20)
- CD38 (CD38 molecule)
- CD58 (CD58 molecule)
- CLU (clusterin)
- COASY (Coenzyme A synthase)
- CTSC (cathepsin C)
- CTSZ (cathepsin Z)
- CYCS (cytochrome c, somatic)
- DBI (diazepam binding inhibitor, acyl-CoA binding protein)
- DDIT4 (DNA damage inducible transcript 4)
- DHCR24 (24-dehydrocholesterol reductase)
- DHCR7 (7-dehydrocholesterol reductase)
- DHRS2 (dehydrogenase/reductase 2)
- EDEM1 (ER degradation enhancing alpha-mannosidase like protein 1)
- EGF (epidermal growth factor)
- EIF4E (eukaryotic translation initiation factor 4E)
- ELOVL6 (ELOVL fatty acid elongase 6)
- EMP3 (epithelial membrane protein 3 (MAM blood group))
- FABP5 (fatty acid binding protein 5)
- FKBP11 (FKBP prolyl isomerase 11)
- FKBP14 (FKBP prolyl isomerase 14)
- G3BP2 (G3BP stress granule assembly factor 2)
- GALNT2 (polypeptide N-acetylgalactosaminyltransferase 2)
- GCLM (glutamate-cysteine ligase modifier subunit)
- GGCX (gamma-glutamyl carboxylase)
- GLIPR1 (GLI pathogenesis related 1)
- GSPT1 (G1 to S phase transition 1)
- GSTM3 (glutathione S-transferase mu 3)
- HMGCR (3-hydroxy-3-methylglutaryl-CoA reductase)
- HMGCS1 (3-hydroxy-3-methylglutaryl-CoA synthase 1)
- HSPA5 (heat shock protein family A (Hsp70) member 5)
- HSPB8 (heat shock protein family B (small) member 8)
- HYOU1 (hypoxia up-regulated 1)
- IDI1 (isopentenyl-diphosphate delta isomerase 1)
- IGFBP5 (insulin like growth factor binding protein 5)
- INSIG1 (insulin induced gene 1)
- KDELR2 (KDEL endoplasmic reticulum protein retention receptor 2)
- KRT10 (keratin 10)
- LAPTM4B (lysosomal protein transmembrane 4 beta)
- LDLR (low density lipoprotein receptor)
- LEF1 (lymphoid enhancer binding factor 1)
- LRIG1 (leucine rich repeats and immunoglobulin like domains 1)
- LRRC59 (leucine rich repeat containing 59)
- ME1 (malic enzyme 1)
- MSMO1 (methylsterol monooxygenase 1)
- MYCBP (MYC binding protein)
- NT5DC2 (5'-nucleotidase domain containing 2)
- ODC1 (ornithine decarboxylase 1)
- P4HA1 (prolyl 4-hydroxylase subunit alpha 1)
- P4HA2 (prolyl 4-hydroxylase subunit alpha 2)
- PCTP (phosphatidylcholine transfer protein)
- PDIA3 (protein disulfide isomerase family A member 3)
- PDIA6 (protein disulfide isomerase family A member 6)
- PEG10 (paternally expressed 10)
- PGK1 (phosphoglycerate kinase 1)
- PGM1 (phosphoglucomutase 1)
- PHGDH (phosphoglycerate dehydrogenase)
- PHLDA2 (pleckstrin homology like domain family A member 2)
- PLOD1 (procollagen-lysine,2-oxoglutarate 5-dioxygenase 1)
- PLOD2 (procollagen-lysine,2-oxoglutarate 5-dioxygenase 2)
- PON2 (paraoxonase 2)
- PSAT1 (phosphoserine aminotransferase 1)
- PYCR1 (pyrroline-5-carboxylate reductase 1)
- QPRT (quinolinate phosphoribosyltransferase)
- RDH11 (retinol dehydrogenase 11)
- SC5D (sterol-C5-desaturase)
- SCARB1 (scavenger receptor class B member 1)
- SCD (stearoyl-CoA desaturase)
- SDC2 (syndecan 2)
- SELENOT (selenoprotein T)
- SERP1 (stress associated endoplasmic reticulum protein 1)
- SERPINE2 (serpin family E member 2)
- SLC16A3 (solute carrier family 16 member 3)
- SLC19A2 (solute carrier family 19 member 2)
- SLC39A8 (solute carrier family 39 member 8)
- SLC7A5 (solute carrier family 7 member 5)
- SLPI (secretory leukocyte peptidase inhibitor)
- SORD (sorbitol dehydrogenase)
- SQLE (squalene epoxidase)
- SRPRB (SRP receptor subunit beta)
- SSR1 (signal sequence receptor subunit 1)
- SUB1 (SUB1 regulator of transcription)
- SYNCRIP (synaptotagmin binding cytoplasmic RNA interacting protein)
- TARS1 (threonyl-tRNA synthetase 1)
- TFRC (transferrin receptor)
- THAP11 (THAP domain containing 11)
- TIMM17A (translocase of inner mitochondrial membrane 17A)
- TMED2 (transmembrane p24 trafficking protein 2)
- TMEM45A (transmembrane protein 45A)
- TNC (tenascin C)
- TNFAIP3 (TNF alpha induced protein 3)
- TPD52L1 (TPD52 like 1)
- TSLIG3A (tRNA splicing ligase complex subunit 3A)
- TSPAN13 (tetraspanin 13)
- TUBA4A (tubulin alpha 4a)
- UCHL3 (ubiquitin C-terminal hydrolase L3)
- VAMP8 (vesicle associated membrane protein 8)
- XBP1 (X-box binding protein 1)
- YARS1 (tyrosyl-tRNA synthetase 1)
- YWHAB (tyrosine 3-monooxygenase/tryptophan 5-monooxygenase activation protein beta)
